Gene list: CPC008 HT29 6H-ncgc00180994-01-10.0
Species: Homo sapiens
Database: Enrichr library LINCS L1000 Chem Pert
Set type: genes differentially expressed after treatment with a drug or compound
Resource: https://clue.io/

Up-regulated or higher (19):
- WNT6 (Wnt family member 6)
- ADH5 (alcohol dehydrogenase 5 (class III), chi polypeptide)
- EP400 (E1A binding protein p400)
- CLPX (caseinolytic mitochondrial matrix peptidase chaperone subunit X)
- CHRDL1 (chordin like 1)
- CACYBP (calcyclin binding protein)
- DOCK9 (dedicator of cytokinesis 9)
- C6orf47 (chromosome 6 open reading frame 47)
- DSG2 (desmoglein 2)
- RARB (retinoic acid receptor beta)
- CEP290 (centrosomal protein 290)
- SMC1A (structural maintenance of chromosomes 1A)
- MNAT1 (MNAT1 component of CDK activating kinase)
- CBFA2T2 (CBFA2/RUNX1 partner transcriptional co-repressor 2)
- PTK2B (protein tyrosine kinase 2 beta)
- IGFBP1 (insulin like growth factor binding protein 1)
- LONRF3 (LON peptidase N-terminal domain and ring finger 3)
- NAXD (NAD(P)HX dehydratase)
- BATF (basic leucine zipper ATF-like transcription factor)

Down-regulated or lower (10):
- SMYD3 (SET and MYND domain containing 3)
- TADA3 (transcriptional adaptor 3)
- HNF4A (hepatocyte nuclear factor 4 alpha)
- CAPG (capping actin protein, gelsolin like)
- NFKBIA (NFKB inhibitor alpha)
- ENDOU (endonuclease, poly(U) specific)
- IMPG1 (interphotoreceptor matrix proteoglycan 1)
- IL17RC (interleukin 17 receptor C)
- NUDT7 (nudix hydrolase 7)
- YRDC (yrdC N6-threonylcarbamoyltransferase domain containing)
